Gene list: TEK knockdown 96h A375
Species: Homo sapiens
Database: Enrichr library L1000 Kinase and GPCR Perturbations
Set type: genes differentially expressed after knockdown, knockout, mutation or overexpression of the named gene
Resource: https://clue.io/

Up-regulated or higher (300):
FAM110D, TICAM1, RASSF8, RANBP3, EAPP, TRMT61A, INPP1, CABP5, GIPR, PBOV1, ERCC3, ABCC10, KCNC3, ANP32CP, TBC1D2B, BICRA, MCC, WNT1, RPL7, NPPA, MAPK11, BTN2A3P, RPS20, LOC389906, WNT3,
ZBTB7A, RIPK1, MARK4, MIEF1, EMILIN2, TACR1, SGCD, IVD, CYP2C19, SLC25A4, CLEC4M, AANAT, AKT2, BMP15, CYSLTR2, LAMA2, BTN2A1, PRKACA, SSTR2, SIT1, CHRD, KLHL21, SNX13, SCN7A, DUSP21,
KHSRP, NIPAL3, ART1, INPP5K, WIPI2, NECTIN1, MTSS2, ZIC4, PCDHA9, VPS13B, TEDAR, CSN2, ZZEF1, ZKSCAN8, BCL10, CHD4, IMP4, TPT1, PLCB3, MGAT3, PHF8, GUCY1B2, ANKFY1, MED6, AKAP9,
KIAA0509, ERC2-IT1, ATOSB, PLA2G2F, MC1R, CES2, MACO1, TCP10L, TCF25, PPP2R5A, ZNF770, DFFB, NISCH, SLC2A4, ZNF250, SNX29P2, TRIO, NOS2, EPM2A, TNN, CNGB1, SARDH, MBL1P, H2BC15, KCNA4,
KPLCE, MLXIP, WNT4, CNPPD1, PLD1, OCM2, MAP3K7, NEU3, ADAMTS8, ZKSCAN5, MAX, VDR, CRHR1, PVT1, SLC25A42, DRICH1, KATNIP, DAGLA, PAPOLG, JAK3, GNG13, RABEP2, POLG, IST1, KHDRBS1,
LMBR1L, ALDOAP2, RUNX1, CEP104, ALKBH4, RAB35, USP2, ACVR1B, H2BC17, ERICH1, RBM26, GCNT4, DDX23, PRKD2, STAP2, GPC1, GNRH1, AP4E1, RGP1, TRIM27, HNF4A, SCNN1D, TTLL3, IRGQ, KCND3,
GPR75, CHD8, ZNF510, PLAAT2, FOXL1, DLG4, RORB, FOXD3, ATG4B, TM9SF3, KLF8, LGALS1, THAP4, TAF5L, THPO, FBXO46, CHP2, PRSS53, MC5R, ZXDB, GAPDH, ERO1B, DMWD, LOC202181, SPTBN1,
SH3BP2, LYPLA2, CNR2, IP6K1, NFKBIL1, TMEM127, SIK2, CDK13, PDE12, PUM1, LOC100130354, RCVRN, CSPP1, ZFYVE9, RNF121, CHRND, SHPK, MAPK8, TNFSF18, S100A6, NHERF4, MOGAT2, ZNF460, SCN2B, H2BC3,
MZF1, ZNF696, ATG2A, CIITA, ASMT, WNT8B, PLEKHA6, PPIP5K1, S100A5, SCN4A, PTPN18, DPF3, MAU2, STRN3, RAPSN, PML, FGF22, NOX3, YY2, RIOK3, SPR, FOXN1, ZNF3, LGALS8, RBMY2FP,
C6orf47, MPIG6B, ALOXE3, DOCK5, AFG2B, ISG20L2, USP34, BRSK2, RBM41, PBX2, NEIL1, FAT1, ATG2B, HCRTR1, CHRNA6, GDAP1, MAGIX, PIK3C3, CBFA2T2, ABO, CACNA1D, IFNA6, FFAR3, INTS15, MAP2K7,
ZNF408, EMC6, KSR1, VPS53, RPS28, LATS1, TAL1, RALGAPA1, KIAA1549L, RPL3, THRB, PIP5K1A, PRP4K, TOP3A, CACNA1G, LTK, GSK3A, COL11A2, SLC7A4, ZBTB33, YY1, CREBZF, H3C11, ZNF79, GHR,
BAZ2A, AIPL1, MLNR, GNL3LP1, ZC3H7B, SLC9A1, CAPN10, TAS2R10, AFF2, EML2, ZNF391, TAF2, DCUN1D2, SMG6, SACK1E, N4BP3, TMEM115, ARHGEF7, ARAP1, SYMPK, CTIF, MED14, KRT37, PREX2, MECP2

Down-regulated or lower (300):
GABRB2, ATG3, FAM149B1, MIR622, RBBP9, CTRB2, KDM4D, SNX4, PRDM16, ZNF157, INSL6, PIGO, GRM1, DNTTIP2, HPF1, RGSL1, SLCO1A2, TEX11, UBQLN3, DUS2, CDC23, LOC647070, MS4A5, NPHP1, GOLGA6A,
HCN4, OR7E19P, PDHA2, DNAH3, HSDL2, AKIRIN2-AS1, POU3F4, CRYBB1, RPLP1, SAGE1, FAM114A2, ST7L, SMCP, GPN1, ZNF205-AS1, TULP2, XRCC6, ZPBP, TRD, SLC25A31, OR7E24, AKAP4, NPY4R, UROS, RPL32,
METTL13, ADAM18, MYCBP, ELAC1, PGP, PIWIL2, SLC24A1, CDC20, BUB1, PRPS1L1, LINC00837, ADAM20, PCDHB8, PHYHIP, GNAT2, KYAT1, MELK, ASB4, NUP88, HMGXB4, OPRM1, POM121L9P, LOC441601, GTPBP10, KCNJ9,
HABP4, PPP1R2C, ELP4, ANXA7, F2RL3, TRMO, PSMD4, OR11A1, TEX13A, ANKRD7, ASCL2, GPR45, PCDH11Y, MIP, PPEF2, NUDT2, ADAM22, RPSA, PPP2R3C, SLC5A4, GAS8-AS1, PGK2, GRM3, TMOD2, LINC00474,
ZBTB14, RBPJL, TMEM53, GPD2, RBMXL2, INE1, TMEM143, TCP11, FAM66D, ATG10, AURKC, OPN1SW, CYLC2, MGAT4C, SSX7, HCG4B, LDHAL6B, IFT122, SHH, OCLM, NPY2R, MAP7D3, TFDP3, TUB, SSX5,
RRH, TRAIP, DGCR5, SEPHS1, CT62, EMC1, PRM2, ZNF816, DLGAP2, C17orf75, ACTL7B, PRAMEF11, UMPS, RAD51D, ZNF93, SH3GL3, RAD21L1, HMMR, VPS50, KIF24, RPL27, TRBV10-2, UTS2, RPS14, SMARCA5,
PAOX, PPIE, LIG3, TMSB10, CST8, UFSP2, SLC6A2, PALB2, PCCB, ZCCHC4, TDRD3, TRIM10, ADGRB3, CRYBB3, SOX30, LRRC37BP1, UNC5C, PHEX, ADAMTS6, FMO6P, GK2, CRYGC, POU4F2, NUP214, PKDREJ,
GSG1, ADAM30, ZNF221, CATSPERG, APOL5, FOXE3, OSGEP, CTAGE11P, EPB41L4A-DT, SSTR1, COQ3, GNAT3, MAN2C1, RPL41, OR7A17, LOC100131298, PSG11, TRDMT1, GLRX3, RPL23AP53, CYP2A7P1, HSD17B3, ZNF528, RPLP0, FAM182B,
CFAP70, CLEC4E, HPSE2, EFR3B, AKAP3, PSMG2, CYLC1, RPS3A, LDHC, TNNI3K, GIN1, IRGC, TAS2R14, ZNF287, TRIM48, ASIP, UST, CMKLR1, SYNGR4, ZFR2, AKAP6, ATP5PO, CCNH, IFNA10, ADAM3A,
ULK4, POT1, CZIB, ST8SIA3, RECQL5, CCT8L2, SIRT5, HDAC6, GAD2, SHCBP1L, AGFG2, ZNF257, H2AP, GARNL3, EHMT1, PRKACG, KLF17P1, TCEA2, MBD2, MMP27, XRCC4, GTF2E2, LOC100130331, PNLIPRP1, MAPKAP1,
CER1, CDC5L, IFT38, ATG5, ODF1, GSTT4, CRHR2, NUP188, ENOX2, PHF7, CTAGE1, FDFT1, DPPA4, IFNW1, DISC1, SCAND2P, SLIT3, SDHB, DDX4, TTC12, NCDN, SIGLEC7, OR10C1, TSPAN6, CLTA,
COL19A1, CD44, ZNF280B, GDAP2, HLA-DRA, SEC22A, GRIA3, PRPF18, PRMT2, AP4S1, MRPS14, DPH5, C1orf159, SPAM1, CDK5RAP2, ART4, FSCN3, MRPS22, EFCAB6, RARS2, BPNT1, EIF2B3, PLA2G2E, PRY, KIAA0087
